Gene set: SYK-inhibitor
Species: Homo sapiens
Database: Enrichr library LINCS L1000 Chem Pert Consensus Sigs
Set type: genes differentially expressed after treatment with a drug or compound
Resource: https://maayanlab.cloud/sigcom-lincs/#/Download

Up-regulated or higher (238):
TSPAN32, PYCR1, SFTPD, CEBPA, SULT1A1, TSC22D3, PTER, HLA-E, UGT2B28, GRB10, HTATIP2, SEC14L1, IGFBP1, NNMT, ABCC5, C3, ZSCAN18, TIMM9, NEBL, NELL2, STC2, SLC5A6, INHBE, LTA4H, PDE4DIP,
ORM1, ESRP1, SLC6A14, AGR2, CHIC2, SULF1, ABHD11, ASS1, FBXL5, SDR39U1, ASNS, MAPKAPK5, WFDC2, PHGDH, GAS6, DRAM1, PYCARD, FOLR1, SNX5, KRT8, TAP1, IKZF1, ST6GALNAC2, SLC34A2, EHF,
MAMLD1, KRT7, LUM, GALNT3, SPRY1, KRT15, FMO3, MAGOH, INHBB, SLC7A11, UFM1, ZHX2, SOCS2, PCK2, KCNK12, ASPN, MT1M, SLC7A1, RGCC, AIMP2, ANOS1, AP1M2, KRT23, TCEA1, XPOT,
LARP1, ANXA3, DDIT3, ST6GALNAC5, VEGFA, MFHAS1, FAM107A, RPA3, FAF1, RTN3, ZNF652, SORBS3, VTCN1, EXOSC8, POMZP3, CDC16, KLK5, SPINT2, AGAP1, SH3YL1, SCUBE2, BCAS2, PNO1, MSMB, REEP5,
IDO1, KRT18, MCF2L, RAB25, RETREG1, ZBED2, EXPH5, TSEN34, DSP, ARHGAP29, MYO5C, FBXO2, GNAQ, DDAH1, SELENBP1, MYL12A, KRT19, WASHC3, MED13L, SERPINA1, HLA-DQB1, SLC27A2, MBOAT7, TNNC1, FBXL12,
SHMT2, ATP5IF1, PON3, AQP1, CLDN3, PDE8B, TRIB3, APOC1, SLC39A8, CHAC1, PSAT1, SCGB1A1, PERP, UPK3B, SLC31A2, MT1F, HMBS, HERPUD1, CXADR, CYB5R2, MRPL57, OLFML2A, CDKN1B, EAPP, PSMB9,
HACD3, XBP1, PRG2, GABRP, MICAL2, SOD2, TMT1A, HACD1, ASCL1, APOBEC3B, EPCAM, WWOX, TPD52L1, HOOK2, GSAP, WWC1, SLC7A5, POSTN, PLEKHB1, MACF1, IGSF1, PROM1, NBPF10, HLA-DOB, DDIT4,
HOMER2, SAMD4A, COBL, PNKP, LITAF, SLC27A3, SLC1A4, TES, CEBPB, SLC39A14, CEBPG, ECI1, UCP2, BAD, PRKCI, CXCL9, PXDC1, TNFAIP6, SFTPB, ETS2, CHI3L1, MKKS, DNPEP, PLS1, PPL,
FTH1, EIF4EBP1, ROCK2, LTF, CDH1, PRELP, MAP7, ASAP2, CBS, SLC3A2, F5, ACYP2, PMM2, LMO4, HS1BP3, CLDN7, COL9A2, MFAP5, VIPR1, MTHFD2, FBXO11, CYP4B1, CCDC86, CTSE, CD48,
CCNB2, ESR1, RPP38, ITM2A, MUC16, CLIC4, PSPH, SLC38A1, ATF4, GRIA2, PER2, PIP5K1B, TNFRSF10B

Down-regulated or lower (247):
ABCA8 ADAMTS1 AKAP12 AKR1B10 ALDH1A3 ALDOC AMIGO2 ANK2 ANPEP AOC1 ASPH ATP1B3 ATP2B4 BDKRB1 BNIP3 BPGM BST2 C2CD2 C7 CA12 CALD1 CAVIN3 CBR3 CDH2 CEACAM1
CFI CHL1 CHSY1 CLEC2B COL5A1 COL6A1 COL6A3 COLEC12 COQ8A CPB1 CROT CRYBG1 CSRP1 CTR9 CTSL CX3CR1 CXCL12 CYP1B1 DACH1 DACT1 DCBLD2 DEFA5 DEFB1 DHRS2 DLX2
DNMBP DOCK10 DPEP1 DUOX2 DUSP5 ECM1 EGR3 EIF4A3 EIF5B ELK3 EMILIN1 EMP1 ENAH EPHB2 EPHX3 F13A1 FLRT2 FRMD4A GADD45B GALNT10 GAP43 GATA6 GATM GEM GFPT2
GLCE GLIPR1 GNG11 GOLGA8A GOLM1 GPI GPM6A GPR137B HMG20B HMGA2 HPGD HS3ST1 HSPA1A ID1 ID2 ID3 ID4 IER3 IFI16 IFI44 IFI44L IGF1R IGFBP5 IGFBP6 IL11
IL13RA2 INSIG1 ITGA5 ITGAV ITGB3 JPT1 KDM3A KIF5C KLHL21 KYNU LAMA4 LAMB1 LAMP5 LEF1 LIF LRP4 LRRC17 LY6D LYN LYPD1 LYVE1 MAF MARCKS MCOLN1 MEIS2
MGP MMD NAV3 NCAM1 NDP NDRG1 NID1 NMB NR2F1 NRIP1 NRP1 NUDT4 NUSAP1 OPN3 P3H2 P4HA2 P4HB PALMD PAPSS2 PBX3 PCSK5 PDGFD PDGFRA PENK PFKFB3
PGAM1 PHACTR1 PLA2G15 PLAT PLIN2 PLIN3 PLN PLOD2 PMEPA1 PPP1R16B PRKAR2B PRKCA PRKCB PRKCH PROCR PROS1 PRSS3 PTGES RARRES1 REG1B REG3A RELN RGS2 RGS4 RHCG
RHOBTB3 RNASE1 S100A7 S100A8 S100A9 SAMD9 SCD SCG5 SEMA3A SEMA3C SERPINB2 SERPINB4 SERPINE1 SERPINE2 SFRP1 SLC16A4 SMAD6 SMAD7 SMC1A SMYD3 SNX11 SOAT1 SOBP SOX4 SPAG9
SPINK1 SPOCK1 SPON2 SPRR2B SPRR3 SQLE SRGN SRPX2 ST3GAL5 STAR STK17A SYNM TBX3 TCF21 TCF4 TFPI2 TGFBI TIAM1 TIMP3 TIPARP TKTL1 TLE4 TLR4 TM4SF1 TMEM100
TMEM45A TMEM51 TNC TNFAIP8 TNFSF10 TPBG TPM2 TPST1 TRIB2 TSC22D2 TSPAN5 TUBB TUBB2A TUBB3 TUBB6 VEGFC VKORC1 WNT5A WWTR1 YWHAB ZEB2 ZFPM2
